# AC-44-UR36_1uM

Organism: Homo sapiens
Source: Harmonizome dataset NIBR DRUG-seq U2OS MoA Box Gene Expression Profiles
Set type: drug perturbation
Association: gene-drug perturbation associations by differential expression of gene following drug perturbation
Measurement: gene expression by RNA-seq

Dose=1uM, N-(4-Chlorophenyl)-2-[(pyridin-4-ylmethyl)amino]benzamide, Angiogenesis Inhibitors;KIT (C-KIT) Inhibitors;VEGFR-2 (FLK-1/KDR) Inhibitors;VEGFR-1 (Flt-1) Inhibitors targeting FLT1, KDR, KIT (Novartis, 9797919)

Increased expression (13):
TNNT1, S100A2, MRPS21, RPS18, COX8A, KRT17, IMPDH2, TMEM258, GPNMB, ZDHHC8, LIMD2, TMEM132A, MBOAT7

Decreased expression (57):
DHRS2 CLPTM1L TAF7 GATAD2B CISD2 SHMT1 SKP1 SMC4 NPC2 RNF141 FBXO5 LRRC37B TAF1D OGA RPS6 EIF1 ADNP KIF9 ARL2BP TSPYL5 RRM2 STK4 IFT52 SRSF2 CYCS
P4HA2 SHQ1 BAG2 TP53INP1 FUNDC2 IGSF9 HEBP1 PCLAF MTOR NIFK TPT1 CNOT7 SUMO4 NDUFA10 LDHA TPI1 PGK1 ZNF189 ABHD6 IMMP1L VPS13D TLK2 CALCOCO2 ENOPH1 GTF3A
SUCLG1 PSMD7 GPT2 MAP3K7 ACTR2 EDA2R JPT1

Link: https://pubchem.ncbi.nlm.nih.gov/compound/9797919
